Silenced gene: ADCY3
Species: Homo sapiens
Database: CM4AI KOLF21J CRISPRi Gene Perturbation Atlas, Harmonizome

Up-regulated genes (218):
ABCB9, ABCC12, ABCD2, ACER1, ACO1, ACTR3B, ADGB, ADGRG7, AGBL4, AKR1B15, ALDH3B1, AMIGO3, AQP6, ARSF, ASB12, ASB17, ATP2B3, BAHD1, BAZ1A, BCL2A1, BEND5, BSND, C11orf65, C15orf62, C19orf81,
C6orf15, CABS1, CALML6, CARD16, CCNA1, CDH20, CFHR5, CHRND, CITED4, CNOT8, COL9A2, COLEC10, COX8C, CSF3, CYP26C1, CYP4B1, DAND5, DAO, DAZL, DCST1, DLL3, DMP1, DNAJB13, DNMT1, DPP3,
DRICH1, DYNLRB2, EBLN1, EMILIN1, EPHB3, EPHX4, ERAP2, ESPNL, F2RL3, FAM167A, FAM209B, FAM240A, FAT1, FDX2, FMO2, FNDC8, FOLR1, FOXE3, FUT1, GALNTL5, GFRAL, GH2, GJA10, GLRA2, GLT1D1,
GOLGA7B, GPC1, GPX5, GPX6, GZMM, H1-5, H2AC11, H2BK1, HTR6, IGIP, IL13RA2, IL18R1, IL33, IQCF1, KCNE4, KCNK9, KHDC1L, KISS1, KLHDC4, KLHDC7A, KLHL1, KLK2, KRT86, KRTAP10-1, KRTAP9-9,
LENEP, LHFPL7, LOC124906892, LRRC38, LTB, LY6G6C, MAB21L3, MAGEA12, MAGED4, MAP3K7CL, MEGF10-DT, MINDY4B, MIP, MLC1, MLN, MMP20, MNX1, MRPL34, MS4A13, MYADML2, MYO7B, MYOC, MYOCOS, NANOGNB, NANOS2,
NCMAP, NDRG1, NDST3, NIFK, NLRP3, NOX3, NR1H4, NSUN3, NUTM2A, OOSP1, OR10A2, OR10A3, OR14A16, OR2B6, OR51I2, OSGIN1, OTOP1, OXER1, PADI4, PARP3, PATE1, PCDHB6, PCGF3, PCGF5, PGBDF,
PLEK2, PLGLB1, PLS1, PPBP, PRL, PSKH2, PTGDR, PTGER1, PXT1, RAG2, RBP4, RFPL3, RIPPLY2, RPA2, RSPH1, RUFY3, SAA1, SACM1L, SDR16C5, SECTM1, SERPINB10, SH2D1B, SHROOM2, SLC2A8, SLC30A5,
SLC7A7, SMIM43, SPAG8, SPDYC, SRL, ST6GALNAC2, STAMBP, SYCP2, SYT15, TBX10, TEX101, TEX19, TGM4, TIGD3, TMEM150B, TMEM176A, TMEM212, TMEM236, TMEM240, TNIK, TNNC2, TP63, TPRG1, TREM1, TREML2,
TRPC5OS, TSPAN1, TSR1, TSSK4, TTLL9, TUBAL3, TXNDC8, UCN, UTS2R, UXS1, VTN, WASHC4, WDR64, ZC3H11B, ZNF174, ZNF648, ZNF703, ZNF778
